Gene list: BRD-A02180903_BETAMETHASONE_A549_24.0_h_10.0_um
Species: Homo sapiens
Database: Harmonizome dataset LINCS L1000 CMAP Signatures of Differentially Expressed Genes for Small Molecules
Set type: small molecule perturbation
Association: gene-small molecule associations by differential expression of gene following small molecule perturbation
Measurement: gene expression by L1000 assay

Increased expression (84):
1060P11.3, SNX11, MME, TSKU, MAOA, ABLIM1, VAMP8, CRIP1, F13A1, FSTL3, FOXO3, PKP2, CCN5, TREM1, HSD11B1, CEBPD, CYB561, TIPARP, NOL3, SQOR, IFITM1, STOM, NFKBIA, MXI1, NCOA4,
ZFAND5, PER1, SYBU, GLUL, CDKN1C, CRIP2, GLRX, SLC31A2, PDCD4, DSP, SERPINE1, NDRG1, CSTA, AHNAK, CDKN1A, IFI27, SGK1, GADD45B, PDLIM1, TNS1, MTSS1, ASS1, GREB1, AREG, PRKCD,
TFAP2B, AQP9, ACTR2, CPM, KRT14, CHST15, COL4A6, MSMB, ZBTB16, DDIT4, TXNIP, RASSF2, S100P, DDC, YPEL5, MT1X, KLF9, S100A8, COL4A5, TSC22D3, FKBP5, SIDT2, CP, CDIPT, MCL1,
TRAPPC6A, FNDC3B, SPINT2, TSPAN31, VNN1, SH3TC1, PTHLH, CFD, SLC2A3

Decreased expression (112):
- AKAP7 (A-kinase anchoring protein 7)
- APOBEC3B (apolipoprotein B mRNA editing enzyme catalytic subunit 3B)
- BAMBI (BMP and activin membrane bound inhibitor)
- BIRC5 (baculoviral IAP repeat containing 5)
- BMP2 (bone morphogenetic protein 2)
- BRCA1 (BRCA1 DNA repair associated)
- BTG3 (BTG anti-proliferation factor 3)
- BUB1 (BUB1 mitotic checkpoint serine/threonine kinase)
- CCL2 (C-C motif chemokine ligand 2)
- CCN1 (cellular communication network factor 1)
- CDC25A (cell division cycle 25A)
- CDC6 (cell division cycle 6)
- CDCA4 (cell division cycle associated 4)
- CENPA (centromere protein A)
- CENPU (centromere protein U)
- CLU (clusterin)
- CNN3 (calponin 3)
- COLEC12 (collectin subfamily member 12)
- CPB1 (carboxypeptidase B1)
- CXCL1 (C-X-C motif chemokine ligand 1)
- CXCL12 (C-X-C motif chemokine ligand 12)
- CXCL8 (C-X-C motif chemokine ligand 8)
- DNAJC9 (DnaJ heat shock protein family (Hsp40) member C9)
- DONSON (DNA replication fork stabilization factor DONSON)
- DST (dystonin)
- DTL (denticleless E3 ubiquitin protein ligase adapter)
- EPB41L2 (erythrocyte membrane protein band 4.1 like 2)
- ESR1 (estrogen receptor 1)
- ETV1 (ETS variant transcription factor 1)
- EXO1 (exonuclease 1)
- EZH2 (enhancer of zeste 2 polycomb repressive complex 2 subunit)
- FLRT2 (fibronectin leucine rich transmembrane protein 2)
- FOSL1 (FOS like 1, AP-1 transcription factor subunit)
- FOXM1 (forkhead box M1)
- GDF15 (growth differentiation factor 15)
- GEM (GTP binding protein overexpressed in skeletal muscle)
- GREM1 (gremlin 1, DAN family BMP antagonist)
- GTSE1 (G2 and S-phase expressed 1)
- HAT1 (histone acetyltransferase 1)
- HJURP (Holliday junction recognition protein)
- HLA-DQA1 (major histocompatibility complex, class II, DQ alpha 1)
- ID1 (inhibitor of DNA binding 1)
- ID4 (inhibitor of DNA binding 4)
- IER3 (immediate early response 3)
- IGFBP3 (insulin like growth factor binding protein 3)
- IGHD (immunoglobulin heavy constant delta)
- IGHM (immunoglobulin heavy constant mu)
- IGKC (immunoglobulin kappa constant)
- IGKV1-5 (immunoglobulin kappa variable 1-5)
- IGKV3-20 (immunoglobulin kappa variable 3-20)
- IGKV4-1 (immunoglobulin kappa variable 4-1)
- IGL (immunoglobulin lambda locus)
- IGLJ3 (immunoglobulin lambda joining 3)
- IGLV2-23 (immunoglobulin lambda variable 2-23)
- IGLV3-19 (immunoglobulin lambda variable 3-19)
- JCHAIN (joining chain of multimeric IgA and IgM)
- KIF18B (kinesin family member 18B)
- KIF20A (kinesin family member 20A)
- KIF2C (kinesin family member 2C)
- LAPTM4B (lysosomal protein transmembrane 4 beta)
- LIF (LIF interleukin 6 family cytokine)
- LIG1 (DNA ligase 1)
- MACF1 (microtubule actin crosslinking factor 1)
- MCM10 (minichromosome maintenance 10 replication initiation factor)
- MCM5 (minichromosome maintenance complex component 5)
- MELK (maternal embryonic leucine zipper kinase)
- MGP (matrix Gla protein)
- MMP7 (matrix metallopeptidase 7)
- MYBL1 (MYB proto-oncogene like 1)
- NCAPH (non-SMC condensin I complex subunit H)
- NIBAN1 (niban apoptosis regulator 1)
- NPAS2 (neuronal PAS domain protein 2)
- NTRK2 (neurotrophic receptor tyrosine kinase 2)
- OLFM1 (olfactomedin 1)
- PBK (PDZ binding kinase)
- PDE4B (phosphodiesterase 4B)
- PDGFRA (platelet derived growth factor receptor alpha)
- PHGDH (phosphoglycerate dehydrogenase)
- PHLDA1 (pleckstrin homology like domain family A member 1)
- PLK1 (polo like kinase 1)
- PLK2 (polo like kinase 2)
- PMP22 (peripheral myelin protein 22)
- POLE2 (DNA polymerase epsilon 2, accessory subunit)
- POU2AF1 (POU class 2 homeobox associating factor 1)
- PPIF (peptidylprolyl isomerase F)
- PRC1 (protein regulator of cytokinesis 1)
- PRRX1 (paired related homeobox 1)
- PSMB8 (proteasome 20S subunit beta 8)
- PTN (pleiotrophin)
- RAP1GAP (RAP1 GTPase activating protein)
- RFC2 (replication factor C subunit 2)
- RFC5 (replication factor C subunit 5)
- RRM2 (ribonucleotide reductase regulatory subunit M2)
- SACS (sacsin molecular chaperone)
- SEPTIN10 (septin 10)
- SERPINE2 (serpin family E member 2)
- SLC7A11 (solute carrier family 7 member 11)
- SMC4 (structural maintenance of chromosomes 4)
- SOX9 (SRY-box transcription factor 9)
- SPAG5 (sperm associated antigen 5)
- SPC25 (SPC25 component of NDC80 kinetochore complex)
- SPRY2 (sprouty RTK signaling antagonist 2)
- SYNJ2 (synaptojanin 2)
- TM4SF1 (transmembrane 4 L six family member 1)
- TMEM158 (transmembrane protein 158)
- TMEM47 (transmembrane protein 47)
- TOP2A (DNA topoisomerase II alpha)
- TPBG (trophoblast glycoprotein)
- TSPAN7 (tetraspanin 7)
- VGLL4 (vestigial like family member 4)
- YWHAE (tyrosine 3-monooxygenase/tryptophan 5-monooxygenase activation protein epsilon)
- ZIC1 (Zic family zinc finger 1)
